Set: 6hr phorone (part 2 of 2)
Species: Rattus norvegicus
Database: Enrichr library TG GATES 2020
Set type: genes differentially expressed in rat or human cells and tissues after a compound
Resource: https://toxico.nibiohn.go.jp/english/

Genes, continued:
Grk2, Srek1, Pcf11, Gtf2h4, Cd200, Bbox1, Rsbn1, Ints4, Sbno1, Tubb4b, Fhip1b, Ddx17, Tkfc, Cby1, Aarsd1, Tmpo, Pik3c2g, Psmd12, Shank2, LOC102555644, Trappc12, Lama3, Pex10, Cc2d1a, Nop9,
Rerg, Mak16, Nox4, DENN2B, Dpys, Krit1, Adra2b, Tut4, Tmem39a, Dock7, Ext1, Sema4g, Ddx46, Mrnip, Gcn1, G3bp2, Pold3, Spag7, Cldn25, Zfp68, Vars2, Evl, Fam89a, Smg5, Btg2,
Mrpl22, Rwdd3, Apeh, Insr, Slc25a12, Ccdc71, Gpc4, Sult6b2, Ddx18, Srebf2, Nr2f6, TRIM34B, Atp6v1b2, Polr1e, Mgat4b, Utp15, Nutf2, Rin2, Adamts9, Evi2b, Kctd9, Shkbp1, Rnf39, Vgll4, Cav2,
Gstk1, Dcaf6, Spart, Tnrc6b, Tubb3, Nol7, Trappc2, Dnaaf9, Naa16, Mcm4, Smn1, Chpf2, Adck5, Smg7, Polr1g, Prkaa1, Tut7, Esam, Cinp, Ctu2, Nus1, Pdlim1, Atosa, Slc17a2, Fam167b,
Zmym5, Tars3, Zfp593, Bmp5, Midn, Mafb, Gdf15, Akap1, Lrp3, Pygl, Fzd1, Snx15, B4galt5, Abhd5, Entpd5, Deptor, Abcb1a, Msantd4, Ehmt2, Nampt, Arb2a, Slc38a9, Knstrn, Gna14, Acyp1,
Atf1, Krcc1, Zfand2a, Hnrnpul1, Aldh5a1, Zfp770, Csnk2a2, Slc19a2, Wwc1, Daglb, Lrig3, Pla2g10, Mcee, Larp4b, GM20498, Ash1l, Timm8a1, Cyb5b, Obp3, Dnajc9, Pigh, Zfp874b, Msh3, Nip7, Phlda1,
Zdhhc23, Prr12, Plgrkt, Fam117b, Gpam, Iars1, Mrps14, Slc25a46, Urad, Dedd2, Ipp, Fn3krp, Ireb2, C2cd2l, Mrm2, Ifih1, Prune2, Cyp26b1, Fmnl2, Rnmt, Polr1d, Rnf146, F8a1, Bcar1, Krt18,
Nek4, Extl2, Zfp668, Psph, Spindoc, Stard4, Mxi1, Sulf2, Eif2ak2, Myorg, Smim15, Gjb2, Mybl1, Kifap3, Pfkfb1, Bambi, Smarca5, Ier3, Skic3, Zfp280d, Kyat3, Ptprd, Gadd45a, H1f0, Tec,
Slc12a7, Whr1, LOC102554630, Nudcd2, Ikbkb, Mthfs, Pias1, Prss22, Vcl, Prelid2, Fra10ac1, Gpr37, Rcc2, Tmem204, Rgs2, Sowahc, Zfp330, Usp9x, Ddx31, Tmem68, Med23, Rragc, Arl8a, Tsc22d2, Bcl2l2,
Lyst, Arhgap6, Cog7, Eif1ad, Prdx6-ps2, Gpatch2, Psat1, Zfp236, Akr7a3, Ufl1, Hdip1, Aen, Exosc4, Tbl2, Dscc1, Kctd20, Flii, Lyrm2, Luc7l1, Dag1, Rfc4, Tmem184c, Polr3k, Akap11, LOC102554481,
Plin2, Tmem43, Copg1, Cpsf3, Kiaa0232, Ccndbp1, Klf6, Ggta1, Rasgrp2, Sik2, Oga, Phf14, Spa17, Dclre1b, Appbp2, Arglu1, Zfp655, Resp18, Polr1c, C13h1orf115, Ttc7a, Zdhhc6, Ago1, Tbc1d23, Inhbc,
Acss2, Atf3, Lrrc57, Setd5, Bmp6, Wsb1, Tomm70, Tspyl1, Tmem164, Mmp15, LOC100911553, Wwtr1, Jund, Acvr2a, Dcaf17, Mb21d2, Uba1, Nop2, Nap1l3, AKR7A5, Pdlim7, Mta3, Arhgap18, Ephx1, Kank2,
Pcsk6, C7h8orf82, Lrp5, Prxl2a, Clock, Cep104, Cxhxorf38, Mapkap1, Frmd6, Larp1, Zfp27, Tex10, Prkce, Gpnmb, Glt8d1, Pdia4, Rbbp6, Asph, Pced1b, Trib3, Rtn4rl2, Plxna2, LOC100910424, Spryd4, Asf1a,
Pum2, Asl, Uba2, Mapre3, Mcl1, Pelo, Pex5l, Sprr1a, Polr2b, Efcab7, Eed, Bfar, Tspan12, Zfc3h1, Lrp1, Rarres1, Furin, Camta1, Tmem86a, Cdc23, Ahsp, Gtf3c6, Cnnm3, Spata7, Ccdc112,
Ptbp1, Galnt4, Dvl1, Arid4b, Xylb, Pgm1, Cxcl12, Rtp3, Ptgs1, Akap5, Dock9, Jmjd6, Xpot, Hspb1, Coq9, Cped1, Cdh2, Gpatch4, Gmfb, Mrpl55, Plk2, Scrn3, Ccdc137, Ankhd1, Dguok,
Irf9, Nxpe2, Ctnnbl1, Txnrd1, Scmh1, Tmem263, Lrrc51, Hdac11, Nacc2, Tbpl1, Fam43a, Akr1b15, Ndrg2, Rab21, Rab5if, Slc35b2, Utp25, Fance, Cyyr1, Rin3, Ripk2, Yaf2, Dlc1, Gclm, Itgav,
Tmem106a, Vps16, Tom1l2, Cbll1, Tmem127, C4bpb, Coq10a, Ddx60, Mink1, Pes1, Rbm34, Nup58, Iars2, Ipo7, Cyp4b1, Slc4a4, Fyco1, Exosc1, Sh3yl1, Cryab, Plxna1, Elmo3, Dlgap1, Slc22a23, Fbxl4,
B4galnt1, Saxo6, H2al2l, Hes6, Dpyd, Prkd3, Irak3, Rpe, Cxcl2, Nfatc2, Gprc5c, Ly86, Krt79, Tbc1d8b, Nucleolin, Ccnd1, Heatr6, Rrp7a, Nat10, Krr1, Arid3b, Ywhaz, Hspb8, Sra1, Ap1ar,
Foxq1, C2h4orf46, Pi4k2a, Slc6a4, Ptrh2, Usp48, Slc29a1, Aasdhppt, Shc4, Slc8b1, Cptp, Tnk2, Ube2f, C1h19orf33, Emilin1, Il15, Gmcl1, Sfmbt2, C1h6orf120, Arhgef18, Nup43, Sdc1, Icam2, Nr1d1, Psmg3,
Samd8, Slc1a4, Msh2, Cebpb, Xrcc6, Mylk, Esf1, Tagln2, Sh3bp2, Gmppa, Ktn1, Riox2, Tmem230, Slx1b, Pcdh20, Tmem140, Nadk2, ZNF32, Rnd2, Arid5a, Cpt1b, Iqgap2, Polr3h, Dcaf8, Srsf2,
Srsf11, Cog2, Enpp2, Fosl1, Sv2b, Nedd9, Pola1, Aggf1, Smc2, Slc23a2, Ulk2, Cept1, Snx19, Ets1, Ppp2r5a, Bcl2l11, Tmem123, Sorl1, Casp3, Rnf138, Fam89b, Slc43a2, Vim, Pmp22, LOC100912041,
Ift70b, Slc39a8, Angpt2, LOC102550824, Rxrg, Slc9a6, Btbd2, Crebl2, Mdm2, Slc44a1, Dcph1, Fcgr3a, Gucy1b2, Mef2d, Tbl1x, Katnbl1, Nr5a2, Lactb, Eif4e3, Hyal2, Rgmb, Qtrt1, H1f10, Commd7, Tmtc1,
C5h1orf50, Eif5a, Pnrc1, Osbpl1a, Cipc, L3hypdh, Epm2aip1, Adm, Hpf1, Sec24c, Dop1a, G6pc2, Sik1, Abhd15, Tmem9, Dennd10, Kng2, Lsm3, Uros, Decr2, Stt3a, Elovl2, Tcf7, Arpp19, Cstf3,
C17h5orf24, Tradd, Sdcbp2, Anp32a, Atad3a, Fndc4, Cdc26, Haus8, Cars2, RGD1559600, Qsox2, Dpm1, Hspa4l, Wrap53, Smim30l1, Vma22, Maff, Tstd3, Crot, Zfand1, Chfr, Pcsk9, Cdca5l1, Rc3h2, Bola1,
Ier2, Lgals2, Ypel5, Rp2, Klhl23, Stard13, Gnl2, Rsl24d1, Scaf11, Srsf9, Rab31, Trim5, Tor1aip1, Mpdz, Clec4a1, Lin54, Ptpn18, Zbtb35, Pik3ap1, Wee1, Hs2st1, Mir23b, Rgs3, Cdyl, Tlnrd1,
Nprl2, Znrf2, Baat, Sephs1, Cd47, Bahd1, Them4, PRSS43, Coasy, Emp1, Rps6kb1, Cpsf1, Rrp12, Rtn4rl1, Mx2, Zdhhc7, Kdelr1, Pard6b, Yars2, NAIP3, Pdrg1, Taf5, Accs, Avpr1a, Pm20d2,
S1pr2, Zc3h12a, Akap7, Rabl2, Sfpq, Frmpd4, Tfap4, Atp5if1, Ythdf1, Thap3, Eif1-ps3, Adh4, Phf20, Agpat4, Nol12, Veph1, Osgepl1, Rbbp9, Pcgf3, Kdm3b, Tmlhe, Dbnl, Anxa1, Yy1, Ccpg1,
Dab1, Zfand5, Pth1r, Nkap, Efna5, Nefl, Vegfc, Ssna1, Slc22a30, Bbs9, Tmem168, Ptpn11, Ska3, Rarb, Slc31a1, Mmaa, Slc25a23, LOC100361067, Vezf1, Mitd1, Nars1, Pgpep1, Hmgxb3, Dcun1d1, Anapc10,
Ttc23, Dph3, Larp7, Zbtb21, Rfc2, Fev, Ctdspl, Alad, Smyd5, Ube2n, Ehd3, Asrgl1, Smim8, Nr1h3, Pole, Bdh1, Actc1, Ccdc117, Timcc, LOC102552369, Slc5a3, Ccdc92, Cdr2, Csk, Ccno,
Aldh1a3, Dennd2c, Tceal8, Rassf7, Dstyk, Ankrd44, Top1, Sirpa, Add3, Ero1b, Ssbp1, Utp3, Keap1, Cnppd1, Ctdsp1, Pdzph1, Dhrs1, Srxn1, Ccdc86, Surf6, Mx1, Ctsc, Pik3c2a, Paqr7, Il6st,
Sowahb, AK3L2-PS, Edrf1, Hsph1, Slc17a3, Zfp267, Nop14, Tep1, Ptpn3, Ppm1g, Carhsp1, Baiap2, Brat1, Zc3h7b, Fbxo21, Bet1l, Ttc33, Wac-ps1, Rybp, Poc1b, Slc44a4, Osgin1, Scaf4, Slfn5, Golph3l,
Acsl1, Ubtf, Rab8a, Krt87, Arl16, Rhpn2, Daam1, Hnf1b, Brix1, Spag9, Tprn, Manea, Rtl6, Inhba, Tom1, Lgsn, Reps2, Nqo2, Psma5, Glrx2, Mettl18, Mtap, Ipmk, Rprd1a, Arih1,
Vamp4, Taf9b, Ilkap, Lratd2, Nubp2, Tab2, C8h11orf71, Mboat1, Gldc, Bphl, Ralgapb, Eepd1, Pdlim2, Flt1, Dnajc24, Ugp2, Tnpo1, Thrb, Pola2, Rabggtb, Lin37, Dhrs3, Exosc8, Mtor, Ubtd2,
Polr1b, Rpa2, Gtpbp4, Suco, Agap1, Ppm1h, Prr13, Mbd1, Nphp1, RAB11B-PS1, Cndp1, Pgap2, Zfp212, Sorbs2, Gbp2, Smim3, Pkn1, Nos3, Id4, Exoc5, C18h5orf63, Ppp2r2a, Poglut1, Amot, Serpina7, Nsdhl,
Gstp1, Slc25a29, Ecd, Usp8, LOC102553917, Fnta, Pfas, Tceal1, Lrrfip1, Ldlrap1, Acy3, Czib, Rnf111, Ppp2r5e, H6pd, Chic2, Pex14, Tlcd4, Tm2d3, Dnajc5, Ttc3, Abcg2, Rab6a, Azin1, Orc3, Gas2,
Cltb, Nosip, Bloc1s5, Zfp444, Nlrx1, Anxa7, Vamp7, Ppp1r21, Rbm7, Pdgfrb, Mrpl15, 4933427D14Rikl, Epsti1, Alcam, Ppp1r2, Ppp2r1b, Lrrc42, LOC102546843, Prox1, Hmox1, Bmf, Gfus, Coprs, Itpkc, Cldnd1,
Ifi44, Trmt10a, Itga7, Trub1, Pctp, Cryzl1, Xylt2, Trim23, Cdkn1a, Slc39a14, Copb1, Fgfr2, ZFP750, Tab3, Ube3a, Mtus1, Srfbp1, Tcerg1, Nmnat3, Tom1l1, Glg1, Zyg11b, Tns3, Fam32a, Cdip1,
Creb3, Sec22a, Bclaf1, Slc16a12, Tmem177, Nmd3, Prnp, LOC102550246, Sqstm1, Rbm47, Vps26b, St8sia3, Slc16a13, Nsfl1c, Zhx1, Fxr2, Bet1, Hao2, Rnf11l2, Mrm3, Zfhx4, Nthl1, Pdzrn3, Hsf2, Med31,
Tgif1, Mpeg1, Wdfy2, Snx14, Ncoa1, Irx3, Ncbp1, S100a10, Mical3, Mipep, Scyl3, Cpn1, Txnl1, Tcf7l1, Nufip1, Proser2, Stk10, LOC102549726, Rassf8, Cdk4, Wdr11, Anapc4, Dhcr7, Uck2, Tpcn1,
Fam220a, Nup54, Polr3g, Ampd3, Cpne3, Nemf, LOC100909928, Ift57, Aimp2, Hnf4a, Got1, Eif2s2, Unkl, Mycbp2, Tbc1d8, Svil, Eeig1, Nob1, Sclt1, Atxn1l, Cks2, Rnf19a, Erc1, Pcyt2, Paip2,
Aldh1b1, Rab30, Akr1c14, Bco1, Dhx9, Serpine1, Pcnx1, Ncor1, Shf, Arhgef19, Prpf4b, Eva1b, Usp3, Btbd6, Thumpd1, Retreg1, Asns, Hexim1, Bmp2k, St6galnac6, Ankrd46, Casp2, Tor1aip2, Plaur, Dynll2,
Fabp12, Capn5, Phf23, Gse1, Uvrag, Tbrg4, Fam222a, Lysmd2, Ccr1, Taok3, Wdfy3, Acsm3, Creld2, Armcx2, Oaz2, Gpr15lg, LOC102554026, Sesn1, Litaf, Afp, Nr2f2, Dars2, Pycr3, Ube2i-ps4, Ppan,
Zfp933, Gimap5, Zbtb2, Tm9sf3, Rsrc1, C1h19orf48, Nudt2, Pafah1b1, Ndst1, Orc4, Elp2, Plekhb1, Cdk8, Atxn7l1, Ppp1r3b, Cnpl, Ghitm, Trmt10c, Kdr, C4h2orf68, Ppp1r15a, Ier5, Zeb2, Kmo, Rhobtb1,
Rapgef5, Xrn1, Trib1, Ackr5, Agrn, Galnt2, Cnksr3, Nupr2, Arhgap24, Col6a3, Ldhb, Stx2, Aff4, Asb8, Rab22a, Prkdc, Chst12, Itgae, Ranbp6, Slc40a1, Eri2, Rai14, Nmi, Tex30, Dhx58,
Adipor2, Lilra5, Zcchc24, Dnm1l, Tmem132e, Tent2, Cdv3, Mrps5, Prkra, Eps15, Zfp266, Rnps1, Zfp639, Large1, Dnajb1, Adar, Chrm5, Btbd1, Thbd, Tmem47, Mios, Rnf181, Resf1, Pus3, Aifm1,
Senp6, Nifk, Glyat, Acox2, Zfp664, Rab27a, Zfp729, Cadps2, Cables1, Trim54, Ppox, Stx4, Prkaa2, Paxbp1, Igfbp3, Tfe3, Elk3, Rrp15, Rabggta, Cxxc5, Galnt11, Tnrc6a, Scarb1, Helz2, Dhtkd1,
Rab35, Acot12, Afmid, Ndrg1, Snx17, Rps24, Pcna, Epb41, Dusp2, Hdac1, Ccnyl1, Scrn2, Mpst, Prxl2c, Nudt18, Snrpd1, LOC100912151, Dhx32, Prkcb, Ypel2, Abtb1, Gadd45gip1, Ggact, Dyrk1a, Tnfrsf1a,
Sgf29, Prcd, Tcf19, Baz1b, Nif3l1, Apol7a, Gzma, Map6, Topbp1, Tmem115, Tiparp, Ppa2, LOC102546766, Senp2, Cep70, TIC1, Hectd4, Man2c1, Ccng1, Dennd1a, Ercc6l2, Kat2b, Trak2, Pwp2, Mphosph10,
Plcl2, Atp23, Slc7a6os, Trim2, Bean1, Siva1, Slc35e1, Tifa, Tmcc3, Rnf4, Gphn, Api5, Fn3k, Irs2, Pdgfa, Leprot, Tti1, Prkab1, Cers5, Ifgga2l1, Zfp260, Mppe1, Sestd1, Peli1, Kdm3a,
Plpp3, Ccnq, LOC102551473, Igfbp1, C8h11orf65, Ypel3, Utp4, Tyk2, Sec63, Cdk17, Rtp4, Kif16b, Atg14, Dnajc30, Wdr13, Pdcd6ip, Elp4, Fahd1, LOC102547700, IQSCHFP, LOC100912093, Poll, Plcb1, Scaper, Tsnax,
Sptlc2, Crem, Fto, Utp14a, Jam2, Prorsd1, Ift46, Rassf3, Ago2, Ell2, Nop58, Pabpn1, Tmem38b, Mrps21, Ccr5, Sult1e1, MOBQ2, Tp53bp1, Mzt2, Tmem116, Por, Csad, Fosl2, Dbn1, Oxld1,
Golm1, Inpp5e, Pde6d, Stat2, Plxnb2, Pmepa1, Rbck1, Mia3, Dcp2, Akap17a, Tyms, Armc9, Eci3, Tp53rkb, Arhgef40, P2rx5, Mtif2, Ap5m1, Slc25a37, Dbp, Ctsl, Fgf1, Tmcc2, Ttc8, Snx33,
Nol10, Mindy2, Echdc1, Klhl9, Ptgr2, Rassf4, Nr1h4, Ikbip, Meis1, Tspan33, Josd1, Rbl2, Cbx8, Cant1, Asxl1, Gmps, Rasl10a, Vegfa, Nmnat1, Bysl, Ndufs1, Clcn5, Arhgap21, Xrcc5, Klf2,
Utp20, Rab5b, Ciapin1, Cryl1, Mettl8, Nfil3, Tmem185b, Pgs1, LOC102554796, Naa25, Slc3a2, Rhbdd1, Lyar, Aqp9, Gkap1, Lgr4, N4bp2, Tmem268, Nde1, Armc7, Rpia, Htatip2, Dpp8, Fcsk, Aloxe3,
Taf1d, Mapkapk2, Chac2, Fgfr1op2, Arl6, C7h19orf25, Hsp90ab1, Higd1a, Psmd5, Galm, Wipi1, Dnmt1, Rnf213, C5h1orf210, Slc25a42, Tm6sf1, RT1-M3-1, Nudt5, Flot1, Tet2, Bzw2, Nabp1, Depdc5, Eml4, Cyb5r4,
Slain2, Inpp5f, Ccl26, Gck, Akr1b1, Pcmt1, Ddit3, Pcgf5, Dyrk2, Acox3, Trmt1, Xpo7, Pcmtd2, Rhoc, Ackr3, Qpctl, Rad17, Bag3, Sh3bp5, Sh3pxd2b, EIF3J1, Ca14, Dusp19, Ptpn4, Pclaf,
Stk16, Cidea, Gtf2i, Zfp414, Meis2, Tbx3, Spop, Fbxo46, Afg3l2, Apba3, Pde3b, Mrpl50, Apex1, Mtmr12, Ctdsp2, Oaf, Spryd7, Omd, Tiprl, Ppat, Cyp7a1, Ogfrl1, Senp7, Cetn2, Wasl,
Cdc34, Lamc1, Cc2d2a, Kdm2a, Slc28a2, Igf2bp3, Slc10a2, Nelfcd, Ppp1r13b, Zswim6, Abi1, Smad1, Crybg3, Adprh, Crcp, Myadm, Ankmy2, Mrps27, Ednra, Snapc5, Slc2a9, Hgs, LOC100910558, Cnpy3, Chpf,
Arhgap35, Foxn3, Coq6, Ap1b1, Rrp1, Kctd10, Tgfb3, Ibtk, Tsen15, Ccdc186, Kpna1, Polb, Eloa, Gar1, Zfp420, Mecom, Sdc2, Ube3al1, Sec31a, Bcl6b, Slc7a7, Ipo11, Tmem80, Nim1k, Tc2n,
Grhl1, Psen2, Emcn, Cnrip1, Vamp5, Dus4l, Plekha1, Timm9, Mbnl2, Prkx, Nopchap1, Acot2, Ppp2ca, Zfp697, Slc60a2a, Pnck, Pld1, Mnd1, Star, Rbpj, Vcpip1, Arrdc4, Rfc3, Fbxl6, Tmem176a,
Wdtc1, Atpaf1, Zmym1, Rhof, Nr4a1, Gemin8, Ddb2, Rars2, LOC100910973, Tgm2, Smc6, Pla2g12a, Cep164, Ticam1, Gja4, Cyp2u1, Pdgfra, Pea15, Gipc3, Rffl, Uba6, Tatdn2, Fam120b, Arhgef3, St6galnac4,
Xk, Npl, Dimt1, Olr59, LOC100911806, Tgs1, Luzp1, Isoc1, Iftap, Dapk3, Tmem135, Mrps2, Trappc11, Yars1, Focad, Lipa, Mccc1, Usp21, Tmem184b, Kbtbd2, Rora, Rpusd3, Cavin3, Acbd5, Chmp3,
Pigz, Hmgcr, Acvr1, Ift122, Pnkd, Gucy1a1, Mrpl57, Slc38a2, Mmachc, Bspry, Map3k14, Riox1, Morc2, RT1-S3, Eef1akmt2, Cep76, Mfsd11, Nr1i3, Apoa5, Abl2, Fga, Arl15, Fam98a, Fdxacb1
